Organism: Homo sapiens
Source: CM4AI KOLF21J CRISPRi Gene Perturbation Atlas, Harmonizome

Up-regulated genes (255):
SLC17A8, P2RX3, MS4A5, ACSL6, SLC4A9, B9D1, PON3, SPI1, TESPA1, HMGN1, METTL27, CLCNKB, DCLK3, R3HDML, SPA17, CIRBP, SPAG4, MYBPHL, CCT6A, ALK, DPP7, PPBP, CCDC82, TBX10, RASA4,
AVP, CRKL, MUC3A, LMOD1, LRRC26, GADD45GIP1, RORB, SPEF2, SLC22A8, CLEC2L, TERF2, TMEM150B, GNAT1, NHLRC4, PNKD, DUT, ABCC3, NWD1, OVCH2, C22orf42, CLDN9, DRP2, CNTN6, BNIP2, LRCH3,
DBH, EMG1, MYZAP, RBM26, SPINK1, SHISA8, KCTD17, CCDC62, MYOM2, HJURP, CFAP53, SCPPPQ1, DCDC2B, ERICH6B, USH1G, SLC35A1, NBPF20, MC5R, DCAF12L2, BCO2, LHFPL3, HENMT1, HES3, TEAD2, CER1,
GSC, NCOA2, PPP1CC, RACK1, FGF4, PNMA8B, TBC1D21, TNFRSF19, ENPP6, MEP1B, NKX6-2, DLK2, CDK11B, CNGA4, CFAP97, FLRT3, SLC26A7, OR52H1, S100G, U2AF1, GJC2, C8orf48, PHYHIPL, ABCG5, F2RL2,
SLC4A1, HSBP1, NTMT2, ZAR1L, BCL2L12, PRKAG2, KASH5, PRR4, DISP2, MYO16, ITGAM, FER1L6, SCIN, NXPH4, SELENOS, MYH6, CRYBB3, PPP2CB, LRRC3, UGT2B4, FAM163A, TF, DBP, DRD5, ABCA2,
ACTL10, ZNF285, RAMP1, SLC22A24, LMNTD2, AKR1B15, MT1M, CCL5, RGS22, CCDC184, GTF2H5, SOWAHB, SCNN1G, TOMM20L, PCDHB16, PLEKHG7, DRC1, CITED1, CREG2, FGF16, LDLRAD2, OAS3, ZAR1, SPRR2F, CSRP3,
GPR149, TTLL8, ALKAL1, WBP2NL, ELOA2, PGLYRP1, TIGD3, MSANTD1, PDZD9, CPEB2, OR10AG1, IHO1, SIRT2, SERBP1, CALHM3, GOLGA8R, KIAA1755, TBX18, ZEB2, CISH, TAF10, INKA1, MRPS17, ZNF610, NPIPB15,
RNF181, DKKL1, EMC8, SPTBN5, CYSRT1, OR2AG1, NLRP9, ASGR2, TTC29, MRPS6, MAMLD1, LST1, OXER1, CCDC166, GNL3L, TPSB2, HES2, CPNE5, SLC22A1, HAPSTR2, IL9R, PRAM1, HSD3B7, CD247, HYAL1,
THSD8, GMFG, HSPE1, IFITM10, SOX18, TCIRG1, AHNAK, GDNF, SHFL, SGPP1, PPIF, ZNF836, PSTPIP1, RAMACL, LCN15, DES, SHBG, KAT8, AKR1D1, ABCA10, LY6G6D, ANKRD61, FGFBP1, SPNS2, CCDC38,
KLF8, ZNF607, DCST2, GABPA, NANOS3, STARD6, FAM43B, PCDHA11, STAB1, ZMYND12, WFDC6, MEIG1, RAPSN, ARHGAP40, XCL1, ACSL3, CACNA1S, PENK, OR2AT4, CFAP299, LEPROTL1, GJD2, MYOCOS, SHISA3, SCN3B,
APOE, MST1R, PPIA, CPA2, EIF4E1B

Silenced gene: MT1X
